Perturbed factor: MTF1 (DataSet_01_310)
Species: Homo sapiens
Database: KnockTF
Method: differential expression after knockdown or knockout of a transcription factor or cofactor; direction is not given

Most changed genes, in the source's order (500):
MT1B MT1M MT1G MT1F PERP MT1X MT1A FLJ43681 POLDIP2 MT1H ITM2C ACTR3 SDHD YIPF6 RPL23 PTMA LGALS3 RIPK2 PSMD8 KPNA2 SPIRE1 CCNB2 GSTA2 VAMP8 STMN3
UBE2Q1 PRSS35 SH3D19 CHMP5 MT2A GLDC FAM117B ALDH1A1 SF3B3 NDUFA6 SLC30A2 MRPL15 MEPCE MET YAP1 ANGEL2 FLOT2 EAF1 IDI1 RPS28 RFWD3 LOC644936 KCTD20 MOB1A VAMP3
TOP1P2 TBC1D7 REEP1 SSR1 OCRL PTGES3 KIAA1191 ATF5 LONRF1 HSPA1A MRPL24 HNRNPA3 MYLIP AQP11 HLA-DRA RBM7 FEZ2 ANXA2P1 ME1 DHCR7 STRIP1 MTF1 AP2B1 AP1S1 BUD23
RPL13A NLK SOCS2 SLC30A1 ANKRD13A PLAGL2 CDC5L TXNL1 COBLL1 TOR3A MAP7D1 LOC100128288 LSM4 CDCA5 BLOC1S1 RB1CC1 CD55 CMTM8 YIPF3 POP7 HAND1 MOB3B SLC35A5 CORO1C LOC440704
SACK1H ARPC5L LSM2 WSB2 NACA4P YES1 ELOVL5 PRSS33 AGT VMA22 PTGES SSRP1 MRPL18 PRSS8 CYRIB SCARNA18 G3BP1 CD63 UQCRC2 ENPP4 CIAPIN1 LAMB1 RNASEH2B TRIP12 LCOR
RNGTT ZFP36L1 GRPEL1 SNF8 SOWAHA HMGCS2 KLF5 DEK SUZ12 H2AX HAUS4 UBE4A TAF1D PSMB1 PABPC1 CAPN1 SLC2A14 TENT5A RAP2C PRICKLE4 SUMO2 ABHD17C ISL1 B3GNT2 MTA2
SLC39A1 AMDHD2 THOP1 CLDN3 SNORA12 TGFBR2 HIF1A ECI1 NUP54 KLHL21 LYPD3 LOC25845 RBM17 CAVIN1 NUCB2 TNFRSF12A KPNA3 TARS1 GGH PAQR4 LANCL1 ISG15 NDC80 KCNN4 DBI
SLK TPI1 DPH5 SLC2A4RG UQCRHL TMEM101 SPRYD4 CDT1 FBXO30 CPS1 DPP4 PYCR2 NOP16 SLC45A3 BLCAP NMRAL1 PRDM4 SLC7A6 STAU2 MKRN2 E2F2 TXNDC9 LOC550643 SLC39A10 EXOSC8
MT1E PECR H1-0 LOC641746 ACSS1 SETD6 FABP3 SLC26A2 COG6 ZNF593 SCO2 ERP27 MRPS24 TRIM2 COX7C MRPL17 TIMM44 PSMD6 CCDC51 B3GNT1 TRIB3 MYO10 SAC3D1 SUMO1P3 MAPK13
USP8 HSPA14 RPL8 RAB11A CYP51A1 HLA-DPA1 CXXC5 TSPAN13 TXNDC5 SBF1 LHX2 EMP3 PNN NAP1L1 RHOC PA2G4 JUND RNF31 MNAT1 SEPHS2 UGDH DNAJC7 KAT6A PMVK CNKSR3
OAT PPM1H ARF3 REEP6 POLE4 CEP120 SRPRA RIPOR2 NKIRAS1 HIGD1A CDX2 DPYSL2 POMZP3 RNPEP FAM120A SNORA10 PGAM1 LYPD2 SNX8 SLC9A1 GCAT ZBTB42 PROM1 PLS3 YDJC
TEX261 ATP6V0B TMEM11 SRP72 DKK1 ALPG YIF1A SLC25A13 RRAGD FYCO1 SMAD5 GNE MMS19 PPDPF DACT1 TTL LINGO4 SLC4A2 MAP2K2 GMNN APOB JOSD1 MSX1 HAPLN1 RPS8
CRISPLD2 IRX2 TMEM106C NABP2 RPS19BP1 PDGFC KRT10 LOC284648 SPIN4 NUP210 DLD GPKOW EXOSC7 SH3YL1 CDKN1C CCL5 CNOT9 NPPB TSSC4 ZNF511 COPS8 DDX17 FLOT1 ZBTB3 RIF1
GRAMD1A CYP1A1 DDIT3 SMARCA1 MRPS27 CXCL12 CD164 AGO2 GABARAP FERMT1 MLST8 PAFAH1B3 CDKN3 TLCD1 TPP1 EPHA2 KRTCAP3 SNORD80 CTSD SLU7 PPM1F ALB SNORD49A ANKRD39 H2AC25
YPEL5 PTGES2 NECAP1 CAP2 RAD21 GPC3 RABGAP1 TSLIG3A RPN2 HACD2 GFOD2 RAD54L2 TMEM167A ANXA4 GABARAPL1 MYC CEP295 DUS3L CNPY2 FKBP3 TMEM138 NUDT2 MSMO1 ZSCAN21 PDGFRA
SLC38A2 LIN9 KLHL24 SLC35B4 RBM34 RANBP2 TAF9 TBR1 PHLDA3 CPOX DCTN4 TXLNA TAGLN2 CCDC12 DEDD2 NCKAP1 UGCG SBDS NSMCE4A DHRS1 DCPS FKBP1A TSPAN6 SCARNA13 UBL4A
CCDC85B AURKB ENC1 RRP1 ANKRD1 BCS1L PAFAH2 F11R STAG3L4 GOLT1B B3GNT6 PKDCC IL6 GNAQ LYRM2 HTRA3 PTPRM RALY NINJ2 PEG10 CCN2 AFG3L2 LSM5 SIRT1 ATF1
SCARNA9 FRG1 EBP ADM LOC347411 MCM2 SOHLH1 RBM6 IGF2BP2 GPX7 SGK3 HES2 ERCC2 DCTD ZNF12 RAB5C ADD3 PPP3CB IK MOSPD1 NMD3 SNAP23 LOC647979 SF3A2 PLD6
RGL1 NDRG1 KLHL35 PFDN1 TM7SF2 DYM MRPL11 RBL2 IMMT MCRIP2 ACAD9 HES4 TMED10 EXOSC4 APOD DPYSL3 NDUFAB1 QDPR GZMH PWP2 SEC24A CHST13 NSMCE3 MGC87042 ZSWIM1
COL6A3 SLCO4A1 KBTBD2 GABPB1 RAB8B UAP1 AHCYL1 BCL2L13 SAMD5 NDFIP1 STK26 TRMT6 HS2ST1 PSMG3 LOC100130932 EPCAM LRP4 H2BC12 BRD2 RAN TAGLN GPAA1 SNORD96A SYAP1 NAGK
